ZNF490
Homo sapiens, CM4AI KOLF21J CRISPRi Gene Perturbation Atlas, Harmonizome

Up-regulated genes (228):
ABCA10, ABCA8, ABCA9, ADGB, AGTR1, AKAP14, AKR1B15, ALG10B, AMIGO1, ANGPTL8, ANKRD2, APBB1IP, APOL6, AQP7, ARGFX, ASB4, ASB9, ATP10B, AXIN2, AZIN2, BEAN1, BHLHA9, BIRC3, BTC, BTNL8,
C1orf146, C1QTNF9B, C22orf31, CARD6, CCER2, CCNO, CD28, CDKL1, CEACAM6, CECR2, CENPO, CFAP53, CFB, CHRD, CHRNA6, CLDN18, CLIC5, CLRN1, CNTN6, COL19A1, CORO1B, CORO6, CRX, CRYGN, CSNK2A3,
CTAGE9, CTSF, CTXN1, CXCL14, CYBB, CYP27B1, CYS1, DBH, DDO, DDOST, DEFB123, DEFB131B, DKKL1, DLX4, DNAH5, DOHH, DPPA3, DQX1, DRC5, DRC7, EBF3, EBLN1, EDNRB, ENTPD3, EPGN,
ETV3L, F11, F2RL3, F7, FAM110B, FAM91A1, FER1L6, FES, FMR1NB, FNDC8, FNIP1, FOXG1, FOXN4, FOXO1, FXYD3, GBX1, GDA, GLIPR1L2, GLUD2, GOLGA6B, GOLGA6L7, GOLGA8J, GPAT2, GPR151, GPR52,
GPR78, GRAP, GREM1, GRIK2, GUCY1A1, H2AC17, HELZ2, HEPHL1, HSD11B1, HSD17B13, IQCJ, ITPKA, KCNV1, KLHL6, KLK2, LAMB4, LANCL3, LCT, LEFTY2, LMNB1, LOC122526780, LOC124902694, LRRN4CL, LSMEM1, LTF,
LVRN, MAGEA4, MARCHF10, MB, MFSD8, MID2, MIP, MORC1, MST1R, MUC16, MUC5B, MYBPC3, MYLK2, MYOM2, NBEAL2, NKAP, NOG, NRIP2, NUDT18, NUDT6, OR56A3, OR9Q1, PAK5, PALD1, PARP15,
PAX6, PCDHA5, PDK4, PDYN, PECAM1, PENK, PGBDF, PHOSPHO1, PHPT1, PIGZ, PLEK2, PLIN4, PNLIPRP3, POLD3, POSTN, PPP1R14D, PRAP1, PRB2, PRR13, PTGDR, PTGFR, PTH2, PTPN7, QTRT2, RAB27B,
RAB3GAP2, RFPL3, RGS21, RHEX, RNASE11, RNASE6, RNF224, SFTA2, SLC24A5, SLC35G5, SLC6A2, SLX1A, SMIM9, SNTN, SOSTDC1, SOX1, SPATA6L, SPHKAP, SPINK6, SPRN, SPTLC3, SSMEM1, ST18, STK31, TDRD6,
TDRD9, TGM1, THOC1, TMEM132E, TMEM52B, TMPRSS6, TNFSF15, TRIM15, TSEN15, TSKS, TSSK4, TTBK1, TTLL5, TYR, UPB1, UPK1B, UPK3A, UPK3B, USH1G, VCX3B, WFDC1, YTHDC2, ZAN, ZC3H12D, ZMYND10,
ZMYND15, ZNF648, ZNF843
